# Sulfisoxazole_NCI-H460

Organism: Homo sapiens
Source: Harmonizome dataset Tahoe Therapeutics Tahoe 100M Perturbation Atlas
Set type: drug perturbation
Association: gene-drug perturbation associations by differential expression of gene following drug perturbation
Measurement: gene expression by RNA-seq

Sulfisoxazole perturbation in NCI-H460 cell line (Tahoe Therapeutics)

Increased expression (100):
DST, PDLIM5, PM20D1, CD55, ATP2B1, KYNU, PDE10A, BASP1, HERC4, PITPNC1, ZSWIM6, FMNL2, SMOC1, GBE1, VCL, SPTBN1, FNDC3A, PSD3, DOCK4, ABL2, GRAMD1B, PRRC2C, RPL4, DCBLD2, HSP90AA1,
AKAP13, ASPH, MYOF, EXT1, NT5C2, SRGAP1, DOCK5, SMAD2, NPAS2, SLC7A2, RBM39, SH3KBP1, PCBP3, TGFBR1, DYNC1H1, AUTS2, BMP6, RASSF8, RAD51B, INTS6, CTIF, FNIP1, ADARB2, INHBA, GDA,
TBC1D8, COL8A1, AGTPBP1, EIF3A, CTNNA1, ZNF638, HDAC4, RABGAP1L, NTN4, TNFAIP3, CD109, RPS18, EZR, ARIH1, PRELID2, MACF1, DNER, P3H2, COL4A5, ZEB2, CHD1, CD44, USP53, TMTC2, IRS2,
MCTP1, SAMD4A, WWTR1, COL5A2, MYO10, COL4A6, EPC2, RASAL2, SERPINE2, ATXN1, TUT7, NAP1L1, HUWE1, CUL3, EXOC6B, SOX4, HNRNPC, RPS15A, ITPK1, SPTAN1, OGDH, NRIP1, CTBP2, CREB3L2, BCAR3

Decreased expression (100):
- GAPDH (glyceraldehyde-3-phosphate dehydrogenase)
- FN1 (fibronectin 1)
- HSP90B1 (heat shock protein 90 beta family member 1)
- HSPA5 (heat shock protein family A (Hsp70) member 5)
- PDE3A (phosphodiesterase 3A)
- NAMPT (nicotinamide phosphoribosyltransferase)
- PDE4D (phosphodiesterase 4D)
- VIM (vimentin)
- PTMA (prothymosin alpha)
- TFPI2 (tissue factor pathway inhibitor 2)
- FTH1 (ferritin heavy chain 1)
- CXCL8 (C-X-C motif chemokine ligand 8)
- RPL19 (ribosomal protein L19)
- RPS23 (ribosomal protein S23)
- FTL (ferritin light chain)
- PGK1 (phosphoglycerate kinase 1)
- CDH11 (cadherin 11)
- WARS1 (tryptophanyl-tRNA synthetase 1)
- LDHA (lactate dehydrogenase A)
- P4HB (prolyl 4-hydroxylase subunit beta)
- IGFBP3 (insulin like growth factor binding protein 3)
- TBXT (T-box transcription factor T)
- PDIA3 (protein disulfide isomerase family A member 3)
- RPS29 (ribosomal protein S29)
- CTNND2 (catenin delta 2)
- STC1 (stanniocalcin 1)
- RBMS3 (RNA binding motif single stranded interacting protein 3)
- SOD2 (superoxide dismutase 2)
- RPL31 (ribosomal protein L31)
- TPT1 (tumor protein, translationally-controlled 1)
- SLC39A8 (solute carrier family 39 member 8)
- ANK3 (ankyrin 3)
- SLC2A3 (solute carrier family 2 member 3)
- SLC7A11 (solute carrier family 7 member 11)
- RPS25 (ribosomal protein S25)
- SCD (stearoyl-CoA desaturase)
- TMX4 (thioredoxin related transmembrane protein 4)
- RPS8 (ribosomal protein S8)
- ANTXR1 (ANTXR cell adhesion molecule 1)
- NDRG1 (N-myc downstream regulated 1)
- HLA-B (major histocompatibility complex, class I, B)
- VDAC1 (voltage dependent anion channel 1)
- CANX (calnexin)
- RPS13 (ribosomal protein S13)
- TGFBI (transforming growth factor beta induced)
- MFF (mitochondrial fission factor)
- SEMA3A (semaphorin 3A)
- PLEKHA5 (pleckstrin homology domain containing A5)
- KIAA0825 (KIAA0825)
- P4HA1 (prolyl 4-hydroxylase subunit alpha 1)
- CDH13 (cadherin 13)
- PDIA6 (protein disulfide isomerase family A member 6)
- ADGRD1 (adhesion G protein-coupled receptor D1)
- RPL11 (ribosomal protein L11)
- SRGN (serglycin)
- RGS2 (regulator of G protein signaling 2)
- WDR45B (WD repeat domain 45B)
- RPL36A (ribosomal protein L36a)
- DDIT4 (DNA damage inducible transcript 4)
- PDE1C (phosphodiesterase 1C)
- NCKAP5 (NCK associated protein 5)
- MT2A (metallothionein 2A)
- SRPK2 (SRSF protein kinase 2)
- SOX6 (SRY-box transcription factor 6)
- CSGALNACT1 (chondroitin sulfate N-acetylgalactosaminyltransferase 1)
- B2M (beta-2-microglobulin)
- RTN4 (reticulon 4)
- RPL7A (ribosomal protein L7a)
- PTGR1 (prostaglandin reductase 1)
- IER3 (immediate early response 3)
- AHNAK (AHNAK nucleoprotein)
- ACTG1 (actin gamma 1)
- S100A10 (S100 calcium binding protein A10)
- SCN3A (sodium voltage-gated channel alpha subunit 3)
- EIF1 (eukaryotic translation initiation factor 1)
- FAM13A (family with sequence similarity 13 member A)
- SERPINB2 (serpin family B member 2)
- RBPJ (recombination signal binding protein for immunoglobulin kappa J region)
- RPL8 (ribosomal protein L8)
- RPL37A (ribosomal protein L37a)
- PBX1 (PBX homeobox 1)
- HILPDA (hypoxia inducible lipid droplet associated)
- SLC25A37 (solute carrier family 25 member 37)
- RPS16 (ribosomal protein S16)
- MDM2 (MDM2 proto-oncogene)
- BCAS3 (BCAS3 microtubule associated cell migration factor)
- DPP10 (dipeptidyl peptidase like 10)
- PABPC1 (poly(A) binding protein cytoplasmic 1)
- RPL34 (ribosomal protein L34)
- RPS24 (ribosomal protein S24)
- RPS15 (ribosomal protein S15)
- SCCPDH (saccharopine dehydrogenase (putative))
- RPL27A (ribosomal protein L27a)
- LOC112694756 (uncharaterized LOC112694756)
- RPS27A (ribosomal protein S27a)
- LMAN1 (lectin, mannose binding 1)
- NCOA7 (nuclear receptor coactivator 7)
- SFTPA2 (surfactant protein A2)
- TBC1D19 (TBC1 domain family member 19)
- POLR2A (RNA polymerase II subunit A)
